CPC020 PC3 24H-podofilox-10.0
Homo sapiens, Enrichr library LINCS L1000 Chem Pert

Set type: genes differentially expressed after treatment with a drug or compound
Resource: https://clue.io/

Up-regulated or higher (34):
- ANKRA2 (ankyrin repeat family A member 2)
- API5 (apoptosis inhibitor 5)
- ATP6V0C (ATPase H+ transporting V0 subunit c)
- ATXN10 (ataxin 10)
- CACNG5 (calcium voltage-gated channel auxiliary subunit gamma 5)
- CERS4 (ceramide synthase 4)
- CTBP2 (C-terminal binding protein 2)
- CTRB2 (chymotrypsinogen B2)
- DPY19L2P2 (DPY19L2 pseudogene 2)
- EDA2R (ectodysplasin A2 receptor)
- GNL3L (G protein nucleolar 3 like)
- ISYNA1 (inositol-3-phosphate synthase 1)
- ITGA2B (integrin subunit alpha 2b)
- KLHL21 (kelch like family member 21)
- LCK (LCK proto-oncogene, Src family tyrosine kinase)
- LINC00574 (long independently transcribed non-coding RNA 574)
- NQO2 (N-ribosyldihydronicotinamide:quinone dehydrogenase 2)
- NTRK2 (neurotrophic receptor tyrosine kinase 2)
- PDE4A (phosphodiesterase 4A)
- PHKB (phosphorylase kinase regulatory subunit beta)
- PKLR (pyruvate kinase L/R)
- PLEKHM1 (pleckstrin homology and RUN domain containing M1)
- PLSCR2 (phospholipid scramblase 2)
- PLXNA1 (plexin A1)
- PPP1R14B (protein phosphatase 1 regulatory inhibitor subunit 14B)
- RFPL2 (ret finger protein like 2)
- RFX1 (regulatory factor X1)
- RGS5 (regulator of G protein signaling 5)
- RPN1 (ribophorin I)
- SLC29A1 (solute carrier family 29 member 1 (Augustine blood group))
- SLC30A10 (solute carrier family 30 member 10)
- SLC38A6 (solute carrier family 38 member 6)
- SRPK3 (SRSF protein kinase 3)
- SSTR3 (somatostatin receptor 3)

Down-regulated or lower (44):
- AASS (aminoadipate-semialdehyde synthase)
- ACTB (actin beta)
- ADM (adrenomedullin)
- AMD1 (adenosylmethionine decarboxylase 1)
- ANAPC5 (anaphase promoting complex subunit 5)
- ANPEP (alanyl aminopeptidase, membrane)
- ARIH2 (ariadne RBR E3 ubiquitin protein ligase 2)
- ASB4 (ankyrin repeat and SOCS box containing 4)
- CA4 (carbonic anhydrase 4)
- CAPRIN1 (cell cycle associated protein 1)
- CDK19 (cyclin dependent kinase 19)
- CDKN1A (cyclin dependent kinase inhibitor 1A)
- CES3 (carboxylesterase 3)
- CNOT4 (CCR4-NOT transcription complex subunit 4)
- COLGALT2 (collagen beta(1-O)galactosyltransferase 2)
- DEFB1 (defensin beta 1)
- DHX9 (DExH-box helicase 9)
- DICER1 (dicer 1, ribonuclease III)
- DUSP3 (dual specificity phosphatase 3)
- ESR1 (estrogen receptor 1)
- FOLH1 (folate hydrolase 1)
- FZD1 (frizzled class receptor 1)
- GPR85 (G protein-coupled receptor 85)
- GUF1 (GTP binding elongation factor GUF1)
- HDAC6 (histone deacetylase 6)
- ITGB4 (integrin subunit beta 4)
- LSR (lipolysis stimulated lipoprotein receptor)
- MAPKAPK2 (MAPK activated protein kinase 2)
- MYL9 (myosin light chain 9)
- NCK2 (NCK adaptor protein 2)
- PGGHG (protein-glucosylgalactosylhydroxylysine glucosidase)
- PPIA (peptidylprolyl isomerase A)
- RUVBL1 (RuvB like AAA ATPase 1)
- SLC30A3 (solute carrier family 30 member 3)
- SYPL1 (synaptophysin like 1)
- TM9SF3 (transmembrane 9 superfamily member 3)
- TMCO1 (transmembrane and coiled-coil domains 1)
- TPD52L2 (TPD52 like 2)
- WASF3 (WASP family member 3)
- ZNF586 (zinc finger protein 586)
- ZNF787 (zinc finger protein 787)
- ZNF79 (zinc finger protein 79)
- ZNHIT3 (zinc finger HIT-type containing 3)
- ZNHIT6 (zinc finger HIT-type containing 6)
